# ETC-206_H4

Organism: Homo sapiens
Source: Harmonizome dataset Tahoe Therapeutics Tahoe 100M Perturbation Atlas
Set type: drug perturbation
Association: gene-drug perturbation associations by differential expression of gene following drug perturbation
Measurement: gene expression by RNA-seq

ETC-206 perturbation in H4 cell line (Tahoe Therapeutics)

Increased expression (100):
- COL6A3 (collagen type VI alpha 3 chain)
- NALF1 (NALCN channel auxiliary factor 1)
- ASPH (aspartate beta-hydroxylase)
- AHNAK (AHNAK nucleoprotein)
- AKAP12 (A-kinase anchoring protein 12)
- ITGA2 (integrin subunit alpha 2)
- CD44 (CD44 molecule (IN blood group))
- HSP90AB1 (heat shock protein 90 alpha family class B member 1)
- PLOD2 (procollagen-lysine,2-oxoglutarate 5-dioxygenase 2)
- VCL (vinculin)
- EXT1 (exostosin glycosyltransferase 1)
- KYNU (kynureninase)
- ENO1 (enolase 1)
- GLIS3 (GLIS family zinc finger 3)
- SIPA1L1 (signal induced proliferation associated 1 like 1)
- BBS9 (Bardet-Biedl syndrome 9)
- APP (amyloid beta precursor protein)
- UCHL1 (ubiquitin C-terminal hydrolase L1)
- MYH9 (myosin heavy chain 9)
- PDLIM5 (PDZ and LIM domain 5)
- MYO10 (myosin X)
- MACF1 (microtubule actin crosslinking factor 1)
- NAV1 (neuron navigator 1)
- ITGB3BP (integrin subunit beta 3 binding protein)
- EIF4G2 (eukaryotic translation initiation factor 4 gamma 2)
- HSPA8 (heat shock protein family A (Hsp70) member 8)
- DST (dystonin)
- SLC4A7 (solute carrier family 4 member 7)
- SATB2 (SATB homeobox 2)
- IMMP2L (inner mitochondrial membrane peptidase subunit 2)
- ZSWIM6 (zinc finger SWIM-type containing 6)
- LDHA (lactate dehydrogenase A)
- ANTXR2 (ANTXR cell adhesion molecule 2)
- COL12A1 (collagen type XII alpha 1 chain)
- HMGA2 (high mobility group AT-hook 2)
- ACTN1 (actinin alpha 1)
- PHF14 (PHD finger protein 14)
- MICAL2 (microtubule associated monooxygenase, calponin and LIM domain containing 2)
- IQCJ-SCHIP1 (IQCJ-SCHIP1 readthrough)
- RASSF8 (Ras association domain family member 8)
- DOCK5 (dedicator of cytokinesis 5)
- PLEC (plectin)
- SMURF2 (SMAD specific E3 ubiquitin protein ligase 2)
- SMAD3 (SMAD family member 3)
- TPM3 (tropomyosin 3)
- MAP4K4 (mitogen-activated protein kinase kinase kinase kinase 4)
- CDK14 (cyclin dependent kinase 14)
- SEMA3A (semaphorin 3A)
- SERPINE1 (serpin family E member 1)
- ERRFI1 (ERBB receptor feedback inhibitor 1)
- PHLDA1 (pleckstrin homology like domain family A member 1)
- TEAD1 (TEA domain transcription factor 1)
- VEGFC (vascular endothelial growth factor C)
- HSP90AA1 (heat shock protein 90 alpha family class A member 1)
- ITGA3 (integrin subunit alpha 3)
- VPS13B (vacuolar protein sorting 13 homolog B)
- NIBAN2 (niban apoptosis regulator 2)
- HNRNPA2B1 (heterogeneous nuclear ribonucleoprotein A2/B1)
- COL5A1 (collagen type V alpha 1 chain)
- ZNF804A (zinc finger protein 804A)
- ARHGAP24 (Rho GTPase activating protein 24)
- TLN1 (talin 1)
- DOCK1 (dedicator of cytokinesis 1)
- FLNA (filamin A)
- WWTR1 (WW domain containing transcription regulator 1)
- ANO6 (anoctamin 6)
- FAM20C (FAM20C golgi associated secretory pathway kinase)
- KCNQ5 (potassium voltage-gated channel subfamily Q member 5)
- LAMB1 (laminin subunit beta 1)
- PDE4D (phosphodiesterase 4D)
- POTEF (POTE ankyrin domain family member F)
- FNDC3B (fibronectin type III domain containing 3B)
- UBASH3B (ubiquitin associated and SH3 domain containing B)
- CEMIP (cell migration inducing hyaluronidase 1)
- SETBP1 (SET binding protein 1)
- DCBLD2 (discoidin, CUB and LCCL domain containing 2)
- MBD5 (methyl-CpG binding domain protein 5)
- FAT1 (FAT atypical cadherin 1)
- NFE2L2 (NFE2 like bZIP transcription factor 2)
- LPP (LIM domain containing preferred translocation partner in lipoma)
- DNAJC5 (DnaJ heat shock protein family (Hsp40) member C5)
- NAV3 (neuron navigator 3)
- ZC3H12B (zinc finger CCCH-type containing 12B)
- SPRED1 (sprouty related EVH1 domain containing 1)
- SFPQ (splicing factor proline and glutamine rich)
- PICALM (phosphatidylinositol binding clathrin assembly protein)
- NPM1 (nucleophosmin 1)
- TRPC1 (transient receptor potential cation channel subfamily C member 1)
- INTS6 (integrator complex subunit 6)
- BNIP3 (BCL2 interacting protein 3)
- PRSS23 (serine protease 23)
- UACA (uveal autoantigen with coiled-coil domains and ankyrin repeats)
- USO1 (USO1 vesicle transport factor)
- LNPEP (leucyl and cystinyl aminopeptidase)
- FBXL17 (F-box and leucine rich repeat protein 17)
- PTK2 (protein tyrosine kinase 2)
- IL6ST (interleukin 6 cytokine family signal transducer)
- N4BP2L2 (NEDD4 binding protein 2 like 2)
- SMYD3 (SET and MYND domain containing 3)
- LOXL2 (lysyl oxidase like 2)

Decreased expression (100):
GAPDH, HSPA5, IGFBP3, FTL, TMSB10, NDRG1, GRB10, HSP90B1, CXCL8, FAM13A, HILPDA, PTMA, P4HA1, ERO1A, RPL35A, RPS6, VIM, FN1, GOLGA4, PDIA3, HELZ, RPLP1, GARS1, B2M, ZC3HAV1,
MMP12, TGFBI, GNAS, EGR1, RBPJ, RTN4, ESYT2, P4HB, TPT1, HLA-A, NAMPT, CHCHD2, GBE1, SPAG9, ADM, GFPT1, RABGEF1, RPL34, RPL28, HSPA9, RPS8, SEC24A, PIK3C2A, WSB1, RLF,
GNPDA1, FNIP1, TNFRSF10B, HIP1, MDM2, WDR45B, MXI1, SRP54, CADM1, EGFR, UBC, CNOT2, USP3, RAB7A, FHIP1A, KDM3A, IGF2, CD109, ZNF395, LMAN1, SQSTM1, NUCKS1, RPLP2, IARS1, NUP58,
LCORL, UBA6, S100A6, EIF1, NOP58, PFKFB4, DDIT4, INSIG2, RNMT, RPS13, HLA-B, HERC3, RPS25, IER3, KMT2E, HYCC1, COPA, IFIT2, RPS19, ANKIB1, EYA1, USP37, RAB1A, SDK1, DTNA
